Organism: Homo sapiens
Source: Enrichr library LINCS L1000 Chem Pert
Set type: genes differentially expressed after treatment with a drug or compound
Resource: https://clue.io/

Up-regulated or higher (15):
GJD2, ARID4B, CRYZ, CRYGC, TMEM161A, PRPF18, WNT6, PROM1, TM6SF1, MAP4K5, COPS8, EXOSC4, KBTBD11, IL13RA1, IGHM

Down-regulated or lower (6):
- ATP5PD (ATP synthase peripheral stalk subunit d)
- CENPM (centromere protein M)
- CIZ1 (CDKN1A interacting zinc finger protein 1)
- CLTA (clathrin light chain A)
- ISOC1 (isochorismatase domain containing 1)
- PTPRC (protein tyrosine phosphatase receptor type C)

Set: CPC006 PC3 24H-nicardipine hydrochloride-10.0
